Organism: Homo sapiens
Source: Enrichr library LINCS L1000 Chem Pert
Set type: genes differentially expressed after treatment with a drug or compound
Resource: https://clue.io/

Up-regulated or higher (122):
- ERAP1 (endoplasmic reticulum aminopeptidase 1)
- PYGL (glycogen phosphorylase L)
- MOG (myelin oligodendrocyte glycoprotein)
- CYP51A1 (cytochrome P450 family 51 subfamily A member 1)
- CEP76 (centrosomal protein 76)
- GABRA3 (gamma-aminobutyric acid type A receptor subunit alpha3)
- MNAT1 (MNAT1 component of CDK activating kinase)
- AFF1 (ALF transcription elongation factor 1)
- BMP7 (bone morphogenetic protein 7)
- ATP2B1 (ATPase plasma membrane Ca2+ transporting 1)
- AGRN (agrin)
- ATP9A (ATPase phospholipid transporting 9A)
- SYNRG (synergin gamma)
- CD81 (CD81 molecule)
- EN1 (engrailed homeobox 1)
- BTF3P11 (basic transcription factor 3 pseudogene 11)
- HNRNPAB (heterogeneous nuclear ribonucleoprotein A/B)
- FAM149B1 (family with sequence similarity 149 member B1)
- APBA1 (amyloid beta precursor protein binding family A member 1)
- DENND2D (DENN domain containing 2D)
- CREB1 (cAMP responsive element binding protein 1)
- EPOR (erythropoietin receptor)
- ATP1A1 (ATPase Na+/K+ transporting subunit alpha 1)
- HTR3A (5-hydroxytryptamine receptor 3A)
- TRIM13 (tripartite motif containing 13)
- ITGA4 (integrin subunit alpha 4)
- GAR1 (GAR1 ribonucleoprotein)
- LMO4 (LIM domain only 4)
- SH3BP5 (SH3 domain binding protein 5)
- PID1 (phosphotyrosine interaction domain containing 1)
- CUL5 (cullin 5)
- ST3GAL6 (ST3 beta-galactoside alpha-2,3-sialyltransferase 6)
- NR2F6 (nuclear receptor subfamily 2 group F member 6)
- ME2 (malic enzyme 2)
- DARS1 (aspartyl-tRNA synthetase 1)
- P2RY13 (purinergic receptor P2Y13)
- ALOX5AP (arachidonate 5-lipoxygenase activating protein)
- BCR (BCR activator of RhoGEF and GTPase)
- PPIL2 (peptidylprolyl isomerase like 2)
- GZMA (granzyme A)
- ABI2 (abl interactor 2)
- HUNK (hormonally up-regulated Neu-associated kinase)
- HLF (HLF transcription factor, PAR bZIP family member)
- EMC7 (ER membrane protein complex subunit 7)
- PHKB (phosphorylase kinase regulatory subunit beta)
- CYP4A11 (cytochrome P450 family 4 subfamily A member 11)
- RTN3 (reticulon 3)
- PMPCA (peptidase, mitochondrial processing subunit alpha)
- ARHGAP33 (Rho GTPase activating protein 33)
- HEMK1 (HemK methyltransferase 1, mitochondrial release factors N(5)-glutamine)
- RBM15B (RNA binding motif protein 15B)
- HSD17B11 (hydroxysteroid 17-beta dehydrogenase 11)
- CACNB2 (calcium voltage-gated channel auxiliary subunit beta 2)
- RARB (retinoic acid receptor beta)
- NPAS2 (neuronal PAS domain protein 2)
- ARHGAP35 (Rho GTPase activating protein 35)
- ASRGL1 (asparaginase and isoaspartyl peptidase 1)
- C2CD5 (C2 calcium dependent domain containing 5)
- COPS8 (COP9 signalosome subunit 8)
- BIRC3 (baculoviral IAP repeat containing 3)
- IMPDH1 (inosine monophosphate dehydrogenase 1)
- RFC5 (replication factor C subunit 5)
- DDX31 (DEAD-box helicase 31)
- CLDN15 (claudin 15)
- CUL4B (cullin 4B)
- EPN2 (epsin 2)
- SLC5A6 (solute carrier family 5 member 6)
- ANP32A (acidic nuclear phosphoprotein 32 family member A)
- HUS1 (HUS1 checkpoint clamp component)
- ZNF646 (zinc finger protein 646)
- NPM1 (nucleophosmin 1)
- GPD2 (glycerol-3-phosphate dehydrogenase 2)
- CREBL2 (cAMP responsive element binding protein like 2)
- AKR1B1 (aldo-keto reductase family 1 member B)
- COL1A1 (collagen type I alpha 1 chain)
- ABR (ABR activator of RhoGEF and GTPase)
- SLC14A2 (solute carrier family 14 member 2)
- EDEM3 (ER degradation enhancing alpha-mannosidase like protein 3)
- DPT (dermatopontin)
- TATDN2 (TatD DNase domain containing 2)
- MTCL1 (microtubule crosslinking factor 1)
- ARIH1 (ariadne RBR E3 ubiquitin protein ligase 1)
- TAF1D (TATA-box binding protein associated factor, RNA polymerase I subunit D)
- CYP2W1 (cytochrome P450 family 2 subfamily W member 1)
- NPBWR2 (neuropeptides B and W receptor 2)
- CHRNG (cholinergic receptor nicotinic gamma subunit)
- PRKX (protein kinase cAMP-dependent X-linked catalytic subunit)
- PMP22 (peripheral myelin protein 22)
- INF2 (inverted formin 2)
- ITGA8 (integrin subunit alpha 8)
- GJB3 (gap junction protein beta 3)
- FBXL12 (F-box and leucine rich repeat protein 12)
- ATP5F1D (ATP synthase F1 subunit delta)
- POU4F2 (POU class 4 homeobox 2)
- CRBN (cereblon)
- DMWD (DM1 locus, WD repeat containing)
- PNLIPRP2 (pancreatic lipase related protein 2 (gene/pseudogene))
- DENND3 (DENN domain containing 3)
- E2F2 (E2F transcription factor 2)
- DLEC1 (DLEC1 cilia and flagella associated protein)
- CCR9 (C-C motif chemokine receptor 9)
- TAF6 (TATA-box binding protein associated factor 6)
- ALG12 (ALG12 alpha-1,6-mannosyltransferase)
- ALMS1 (ALMS1 centrosome and basal body associated protein)
- ALDH7A1 (aldehyde dehydrogenase 7 family member A1)
- ARHGEF3 (Rho guanine nucleotide exchange factor 3)
- C1orf35 (chromosome 1 open reading frame 35)
- INPP1 (inositol polyphosphate-1-phosphatase)
- UBQLN2 (ubiquilin 2)
- GNG13 (G protein subunit gamma 13)
- QKI (QKI, KH domain containing RNA binding)
- FFAR2 (free fatty acid receptor 2)
- KRT5 (keratin 5)
- GABRB3 (gamma-aminobutyric acid type A receptor subunit beta3)
- FGA (fibrinogen alpha chain)
- TAX1BP1 (Tax1 binding protein 1)
- KAZALD1 (Kazal type serine peptidase inhibitor domain 1)
- IL6ST (interleukin 6 cytokine family signal transducer)
- ATF5 (activating transcription factor 5)
- CGGBP1 (CGG triplet repeat binding protein 1)
- ITGB3 (integrin subunit beta 3)
- GNAT3 (G protein subunit alpha transducin 3)

Down-regulated or lower (110):
ACTA1, ACTR5, ADGRE3, ADRA1A, AGGF1, AHNAK, ALDH9A1, ALDOA, ALPL, ANKLE2, ANKRD36BP2, ANO2, ANO3, APAF1, APPBP2, ARF6, ARHGAP32, ARHGAP33, ARHGDIB, ARHGEF2, ARL1, ASAH1, ASS1, ASXL2, ATOX1,
ATP6V1D, ATRX, AURKA, BABAM2, BATF, BAZ2A, BBLN, BBS4, BCL6, BGN, BNIP3, CAPN1, CCNL2, CD320, CD68, CD84, CD86, CD8A, CDC16, CENPA, CETP, CHERP, CHKB, CHST3, CLEC16A,
CLEC1B, CLEC7A, COL4A3, CRB1, CTDP1, DAXX, DEGS1, DNASE1L1, DUSP3, EBAG9, EED, EGFR, EIF4EBP1, EIF5A, EPS8L1, ESR1, FAT1, FBXW4P1, FERMT2, FOLH1, G3BP2, GAS2, GPX7, GRM1, GUCY1A2,
HBB, HOXA11, IDH3G, IER3IP1, IL16, JMJD6, KAZN, KIFBP, LAGE3, MACF1, MELK, NGRN, NUDT21, OXCT1, PAFAH1B3, PAPPA2, PLEKHH3, PLSCR1, POP4, PRLH, PRR5, PTK2, PTPRC, RAB27A, RAB31,
SACK1E, SLC2A6, SNHG20, STAT5B, TGFBR2, TIMELESS, TIMM17B, TMEM259, TOR1A, TRAM2

Gene list: CPC019 A549 24H-BRD-K34363599-10.0
